Organism: Homo sapiens
Source: Harmonizome dataset LINCS L1000 CMAP Signatures of Differentially Expressed Genes for Small Molecules
Set type: small molecule perturbation
Association: gene-small molecule associations by differential expression of gene following small molecule perturbation
Measurement: gene expression by L1000 assay

Increased expression (116):
- PSAP (prosaposin)
- CEACAM8 (CEA cell adhesion molecule 8)
- NR4A2 (nuclear receptor subfamily 4 group A member 2)
- YPEL5 (yippee like 5)
- ID1 (inhibitor of DNA binding 1)
- SORT1 (sortilin 1)
- MS4A1 (membrane spanning 4-domains A1)
- FASTKD5 (FASTK mitochondrial RNA regulator 5)
- ENPP2 (ectonucleotide pyrophosphatase/phosphodiesterase 2)
- IDI1 (isopentenyl-diphosphate delta isomerase 1)
- TSPAN13 (tetraspanin 13)
- LTB (lymphotoxin beta)
- MAOB (monoamine oxidase B)
- NFIL3 (nuclear factor, interleukin 3 regulated)
- FOS (Fos proto-oncogene, AP-1 transcription factor subunit)
- CAMP (cathelicidin antimicrobial peptide)
- PRKAR2B (protein kinase cAMP-dependent type II regulatory subunit beta)
- TXNIP (thioredoxin interacting protein)
- MMP9 (matrix metallopeptidase 9)
- IL32 (interleukin 32)
- CLC (Charcot-Leyden crystal galectin)
- BEX4 (brain expressed X-linked 4)
- ACP3 (acid phosphatase 3)
- IFI27 (interferon alpha inducible protein 27)
- RARRES2 (retinoic acid receptor responder 2)
- 1060P11.3
- LGALS2 (galectin 2)
- H2BC21 (H2B clustered histone 21)
- PRG2 (proteoglycan 2, pro eosinophil major basic protein)
- APLP2 (amyloid beta precursor like protein 2)
- MPO (myeloperoxidase)
- QPCT (glutaminyl-peptide cyclotransferase)
- GJA1 (gap junction protein alpha 1)
- DEFA4 (defensin alpha 4)
- SOX17 (SRY-box transcription factor 17)
- XIST (X inactive specific transcript)
- CYBB (cytochrome b-245 beta chain)
- GADD45B (growth arrest and DNA damage inducible beta)
- NEFH (neurofilament heavy chain)
- THBS1 (thrombospondin 1)
- TCL1A (TCL1 family AKT coactivator A)
- IGF1 (insulin like growth factor 1)
- H2BC5 (H2B clustered histone 5)
- SOX4 (SRY-box transcription factor 4)
- CKB (creatine kinase B)
- SPARC (secreted protein acidic and cysteine rich)
- PRTN3 (proteinase 3)
- JUND (JunD proto-oncogene, AP-1 transcription factor subunit)
- MAP1LC3B (microtubule associated protein 1 light chain 3 beta)
- USP1 (ubiquitin specific peptidase 1)
- VAMP3 (vesicle associated membrane protein 3)
- GPX3 (glutathione peroxidase 3)
- ARL4C (ARF like GTPase 4C)
- IER3 (immediate early response 3)
- DCN (decorin)
- AQP1 (aquaporin 1 (Colton blood group))
- SST (somatostatin)
- BPI (bactericidal permeability increasing protein)
- VTCN1 (V-set domain containing T cell activation inhibitor 1)
- STK17B (serine/threonine kinase 17b)
- SGK1 (serum/glucocorticoid regulated kinase 1)
- ARG1 (arginase 1)
- CHI3L1 (chitinase 3 like 1)
- ID4 (inhibitor of DNA binding 4)
- IFI6 (interferon alpha inducible protein 6)
- PLBD1 (phospholipase B domain containing 1)
- SPON1 (spondin 1)
- GABARAPL2 (GABA type A receptor associated protein like 2)
- MIR22HG (MIR22 host gene)
- SIK1 (salt inducible kinase 1)
- TUSC3 (tumor suppressor candidate 3)
- CDKN1A (cyclin dependent kinase inhibitor 1A)
- ALDH5A1 (aldehyde dehydrogenase 5 family member A1)
- MME (membrane metalloendopeptidase)
- COL11A1 (collagen type XI alpha 1 chain)
- CPB1 (carboxypeptidase B1)
- FBXO11 (F-box protein 11)
- CSTA (cystatin A)
- C7 (complement C7)
- CALD1 (caldesmon 1)
- BANK1 (B cell scaffold protein with ankyrin repeats 1)
- LCN2 (lipocalin 2)
- SLC15A2 (solute carrier family 15 member 2)
- CXCL13 (C-X-C motif chemokine ligand 13)
- CLIC4 (CLIC family member 4)
- FKBP1B (FKBP prolyl isomerase 1B)
- ETS2 (ETS proto-oncogene 2, transcription factor)
- SEPTIN2 (septin 2)
- CD52 (CD52 molecule)
- BHLHE40 (basic helix-loop-helix family member e40)
- BAMBI (BMP and activin membrane bound inhibitor)
- BCL6 (BCL6 transcription repressor)
- CD24 (CD24 molecule)
- CCN2 (cellular communication network factor 2)
- TMEM50B (transmembrane protein 50B)
- S100A12 (S100 calcium binding protein A12)
- CD46 (CD46 molecule)
- ID2 (inhibitor of DNA binding 2)
- PTGDS (prostaglandin D2 synthase)
- NCF1C (neutrophil cytosolic factor 1C (pseudogene))
- ACTR2 (actin related protein 2)
- FHL1 (four and a half LIM domains 1)
- PMAIP1 (phorbol-12-myristate-13-acetate-induced protein 1)
- HSPA1A (heat shock protein family A (Hsp70) member 1A)
- PCP4 (Purkinje cell protein 4)
- IGFBP2 (insulin like growth factor binding protein 2)
- H2BC12 (H2B clustered histone 12)
- CLU (clusterin)
- LUM (lumican)
- GSN (gelsolin)
- PELI1 (pellino E3 ubiquitin protein ligase 1)
- CTTN (cortactin)
- RPS5 (ribosomal protein S5)
- OLFM4 (olfactomedin 4)
- IGFBP7 (insulin like growth factor binding protein 7)
- HDAC9 (histone deacetylase 9)

Decreased expression (137):
- ADGRE5 (adhesion G protein-coupled receptor E5)
- AGO2 (argonaute RISC catalytic component 2)
- AQP3 (aquaporin 3 (Gill blood group))
- ARFIP2 (ARF interacting protein 2)
- AURKA (aurora kinase A)
- BAZ1A (bromodomain adjacent to zinc finger domain 1A)
- BTAF1 (B-TFIID TATA-box binding protein associated factor 1)
- C2CD2 (C2 calcium dependent domain containing 2)
- C2CD5 (C2 calcium dependent domain containing 5)
- CAB39 (calcium binding protein 39)
- CASP8AP2 (caspase 8 associated protein 2)
- CBR3 (carbonyl reductase 3)
- CCNF (cyclin F)
- CDC14B (cell division cycle 14B)
- CDC25B (cell division cycle 25B)
- CDCP1 (CUB domain containing protein 1)
- CDK12 (cyclin dependent kinase 12)
- CEP170 (centrosomal protein 170)
- CEP192 (centrosomal protein 192)
- CREB3L1 (cAMP responsive element binding protein 3 like 1)
- CSE1L (chromosome segregation 1 like)
- CSTF3 (cleavage stimulation factor subunit 3)
- DHRS2 (dehydrogenase/reductase 2)
- DNMBP (dynamin binding protein)
- DPP8 (dipeptidyl peptidase 8)
- DUSP4 (dual specificity phosphatase 4)
- EDRF1 (erythroid differentiation regulatory factor 1)
- EFS (embryonal Fyn-associated substrate)
- EGFR (epidermal growth factor receptor)
- EPB41L4B (erythrocyte membrane protein band 4.1 like 4B)
- FCGBP (Fc gamma binding protein)
- FHL2 (four and a half LIM domains 2)
- FMOD (fibromodulin)
- FNBP4 (formin binding protein 4)
- FNDC3B (fibronectin type III domain containing 3B)
- FOSL1 (FOS like 1, AP-1 transcription factor subunit)
- FOXD1 (forkhead box D1)
- FYN (FYN proto-oncogene, Src family tyrosine kinase)
- GABPB1 (GA binding protein transcription factor subunit beta 1)
- GALNT6 (polypeptide N-acetylgalactosaminyltransferase 6)
- GOLGA8A (golgin A8 family member A)
- GOLGA8B (golgin A8 family member B)
- GPATCH8 (G-patch domain containing 8)
- GPRC5A (G protein-coupled receptor class C group 5 member A)
- HIVEP2 (HIVEP zinc finger 2)
- HMGA2 (high mobility group AT-hook 2)
- HOXC10 (homeobox C10)
- HOXC6 (homeobox C6)
- IGFBP4 (insulin like growth factor binding protein 4)
- KCNN4 (potassium calcium-activated channel subfamily N member 4)
- KEAP1 (kelch like ECH associated protein 1)
- KIAA0485
- KIF20A (kinesin family member 20A)
- KIF2C (kinesin family member 2C)
- KYNU (kynureninase)
- LOC100272216
- MACF1 (microtubule actin crosslinking factor 1)
- MAP3K4 (mitogen-activated protein kinase kinase kinase 4)
- MDN1 (midasin AAA ATPase 1)
- MED13 (mediator complex subunit 13)
- MGA (MAX dimerization protein MGA)
- MGLL (monoglyceride lipase)
- MSANTD2 (Myb/SANT DNA binding domain containing 2)
- MTDH (metadherin)
- MUC5B (mucin 5B, oligomeric mucus/gel-forming)
- MYO10 (myosin X)
- N4BP2L2 (NEDD4 binding protein 2 like 2)
- NCOA6 (nuclear receptor coactivator 6)
- NEMP1 (nuclear envelope integral membrane protein 1)
- NFX1 (nuclear transcription factor, X-box binding 1)
- NMI (N-myc and STAT interactor)
- NOC3L (NOC3 like DNA replication regulator)
- NPAT (nuclear protein, coactivator of histone transcription)
- NRP1 (neuropilin 1)
- NUP62 (nucleoporin 62)
- NUP98 (nucleoporin 98 and 96 precursor)
- OLFML2B (olfactomedin like 2B)
- PAK6 (p21 (RAC1) activated kinase 6)
- PCM1 (pericentriolar material 1)
- PDS5B (PDS5 cohesin associated factor B)
- PFKP (phosphofructokinase, platelet)
- PIK3R4 (phosphoinositide-3-kinase regulatory subunit 4)
- PIP (prolactin induced protein)
- PLAAT3 (phospholipase A and acyltransferase 3)
- PLEKHA5 (pleckstrin homology domain containing A5)
- PLK1 (polo like kinase 1)
- PPFIBP2 (PPFIB scaffold protein 2)
- PROM1 (prominin 1)
- PRRC2C (proline rich coiled-coil 2C)
- PRSS2 (serine protease 2)
- PSMD11 (proteasome 26S subunit, non-ATPase 11)
- PSPC1 (paraspeckle component 1)
- PTGES (prostaglandin E synthase)
- PTPN12 (protein tyrosine phosphatase non-receptor type 12)
- RAB3GAP2 (RAB3 GTPase activating non-catalytic protein subunit 2)
- RALGAPA1 (Ral GTPase activating protein catalytic subunit alpha 1)
- RBM26 (RNA binding motif protein 26)
- RNF111 (ring finger protein 111)
- RNMT (RNA guanine-7 methyltransferase)
- RREB1 (ras responsive element binding protein 1)
- RRP1B (ribosomal RNA processing 1B)
- S100PBP (S100P binding protein)
- SART3 (spliceosome associated factor 3, U4/U6 recycling protein)
- SETD5 (SET domain containing 5)
- SETDB1 (SET domain bifurcated histone lysine methyltransferase 1)
- SETX (senataxin)
- SLC20A1 (solute carrier family 20 member 1)
- SLC7A1 (solute carrier family 7 member 1)
- SLC7A11 (solute carrier family 7 member 11)
- SLCO4A1 (solute carrier organic anion transporter family member 4A1)
- SMAD1 (SMAD family member 1)
- SMC4 (structural maintenance of chromosomes 4)
- SON (SON DNA and RNA binding protein)
- SPATS2L (spermatogenesis associated serine rich 2 like)
- SUPT20H (SPT20 homolog, SAGA complex component)
- SUV39H1 (SUV39H1 histone lysine methyltransferase)
- TAF2 (TATA-box binding protein associated factor 2)
- TBC1D31 (TBC1 domain family member 31)
- TBL1X (transducin beta like 1 X-linked)
- TCERG1 (transcription elongation regulator 1)
- TCN1 (transcobalamin 1)
- TEX10 (testis expressed 10)
- TFF1 (trefoil factor 1)
- TLK1 (tousled like kinase 1)
- TNFRSF1A (TNF receptor superfamily member 1A)
- TRIM44 (TRIM family member 44)
- TRMT13 (tRNA methyltransferase 13)
- UBE2E3 (ubiquitin conjugating enzyme E2 E3)
- UBR5 (ubiquitin protein ligase E3 component n-recognin 5)
- UPF3B (UPF3B regulator of nonsense mediated mRNA decay)
- VPS13C (vacuolar protein sorting 13 homolog C)
- WASHC4 (WASH complex subunit 4)
- ZC3H13 (zinc finger CCCH-type containing 13)
- ZHX2 (zinc fingers and homeoboxes 2)
- ZMYM2 (zinc finger MYM-type containing 2)
- ZNF451 (zinc finger protein 451)
- ZW10 (zw10 kinetochore protein)

Gene set: BRD-K84203638_4-[(1-methyl-2-oxo-1,2-dihydroquinolin-4-yl)oxy]-N-(4-methylpyridin-2-yl)butanamide_PC3_6.0_h_10.0_um
